raubasine-1748
Homo sapiens, Harmonizome dataset CMAP Signatures of Differentially Expressed Genes for Small Molecules

Set type: small molecule perturbation
Association: gene-small molecule associations by differential expression of gene following small molecule perturbation
Measurement: gene expression by microarray

Increased expression (98):
- TMEM8B (transmembrane protein 8B)
- GTF2I (general transcription factor IIi)
- STX12 (syntaxin 12)
- ZNF783 (zinc finger protein 783)
- MAGT1 (magnesium transporter 1)
- MINK1 (misshapen like kinase 1)
- NR3C1 (nuclear receptor subfamily 3 group C member 1)
- ACKR5 (atypical chemokine receptor 5)
- HMGB3P1 (high mobility group box 3 pseudogene 1)
- AMT (aminomethyltransferase)
- RTEL1 (regulator of telomere elongation helicase 1)
- BAK1 (BCL2 antagonist/killer 1)
- NUP214 (nucleoporin 214)
- MOB3B (MOB kinase activator 3B)
- GGA2 (golgi associated, gamma adaptin ear containing, ARF binding protein 2)
- PEX7 (peroxisomal biogenesis factor 7)
- PLA2G15 (phospholipase A2 group XV)
- SDC2 (syndecan 2)
- ETS1 (ETS proto-oncogene 1, transcription factor)
- NET1 (neuroepithelial cell transforming 1)
- AMBRA1 (autophagy and beclin 1 regulator 1)
- TMEM127 (transmembrane protein 127)
- BCAT1 (branched chain amino acid transaminase 1)
- KCNMB3 (potassium calcium-activated channel subfamily M regulatory beta subunit 3)
- NECTIN2 (nectin cell adhesion molecule 2)
- SEC61A2 (SEC61 translocon subunit alpha 2)
- IQCK (IQ motif containing K)
- WNK1 (WNK lysine deficient protein kinase 1)
- ERAP1 (endoplasmic reticulum aminopeptidase 1)
- EVA1B (eva-1 homolog B)
- BMAL1 (basic helix-loop-helix ARNT like 1)
- ANGEL1 (angel homolog 1)
- CHMP1B (charged multivesicular body protein 1B)
- SOX2 (SRY-box transcription factor 2)
- ZNF518A (zinc finger protein 518A)
- CLTCL1 (clathrin heavy chain like 1)
- PPIEL (peptidylprolyl isomerase E like (pseudogene))
- HFE (homeostatic iron regulator)
- PCSK6 (proprotein convertase subtilisin/kexin type 6)
- MLLT10 (MLLT10 histone lysine methyltransferase DOT1L cofactor)
- NF1 (neurofibromin 1)
- NSD3 (nuclear receptor binding SET domain protein 3)
- GJA1 (gap junction protein alpha 1)
- BAP1 (BRCA1 associated deubiquitinase 1)
- GON4L (gon-4 like)
- TMT1A (thiol methyltransferase 1A)
- CDK16 (cyclin dependent kinase 16)
- BRCA2 (BRCA2 DNA repair associated)
- PCGF2 (polycomb group ring finger 2)
- CPOX (coproporphyrinogen oxidase)
- LBR (lamin B receptor)
- DTX4 (deltex E3 ubiquitin ligase 4)
- SIGLEC15 (sialic acid binding Ig like lectin 15)
- TMED2 (transmembrane p24 trafficking protein 2)
- ABHD3 (abhydrolase domain containing 3, phospholipase)
- TMC6 (transmembrane channel like 6)
- R3HDM4 (R3H domain containing 4)
- SGTA (small glutamine rich tetratricopeptide repeat co-chaperone alpha)
- FCGRT (Fc gamma receptor and transporter)
- TK2 (thymidine kinase 2)
- VAC14 (VAC14 component of PIKFYVE complex)
- SMO (smoothened, frizzled class receptor)
- TLN1 (talin 1)
- AMN (amnion associated transmembrane protein)
- AKR1C1 (aldo-keto reductase family 1 member C1)
- MCC (MCC regulator of Wnt signaling pathway)
- RRN3P1 (RRN3 pseudogene 1)
- FAM76A (family with sequence similarity 76 member A)
- SLC11A2 (solute carrier family 11 member 2)
- SETX (senataxin)
- GRM4 (glutamate metabotropic receptor 4)
- CACNG4 (calcium voltage-gated channel auxiliary subunit gamma 4)
- GOLGA1 (golgin A1)
- CYP27B1 (cytochrome P450 family 27 subfamily B member 1)
- NADK (NAD kinase)
- SKA1 (spindle and kinetochore associated complex subunit 1)
- SEC31B (SEC31 homolog B, COPII component)
- DDX3X (DEAD-box helicase 3 X-linked)
- GIT2 (GIT ArfGAP 2)
- NXPH3 (neurexophilin 3)
- FBXW7 (F-box and WD repeat domain containing 7)
- WDR48 (WD repeat domain 48)
- CCDC93 (CCC complex scaffolding subunit CCDC93)
- PDE4B (phosphodiesterase 4B)
- KLK13 (kallikrein related peptidase 13)
- CASP10 (caspase 10)
- MST1 (macrophage stimulating 1)
- SNHG14 (small nucleolar RNA host gene 14)
- KLF6 (KLF transcription factor 6)
- MERTK (MER proto-oncogene, tyrosine kinase)
- WDR19 (WD repeat domain 19)
- ZMYND11 (zinc finger MYND-type containing 11)
- TGFB3 (transforming growth factor beta 3)
- EFNB3 (ephrin B3)
- GPSM2 (G protein signaling modulator 2)
- DNAJC17 (DnaJ heat shock protein family (Hsp40) member C17)
- SRD5A1 (steroid 5 alpha-reductase 1)
- NUDT2 (nudix hydrolase 2)

Decreased expression (98):
ADPRM AFG3L2 AP1G1 APEX1 BBS1 BRD9 BYSL C1QTNF1 C6orf47 CEBPA CENPE CENPM CFAP74 CLDN15 COMMD9 CTSC DDX56 DGLUCY DUS1L ECHDC2 ENTR1 FCHO1 FCHSD2 FHIP2B FPGS
FUCA1 GARRE1 GCNT1 GINS2 GOT2 GPR18 GSTA4 HCAR3 HINFP HIRA HOOK2 HSPBP1 ISCU LILRA6 LIN37 LTBR MAFB MCM10 MCM3AP-AS1 MICB MNAT1 MPV17 MRM1 MRPL49 MSN
MYO9A NADSYN1 NHEJ1 NLRX1 NUBP2 NUDT1 OR7E156P PDSS2 PGAP4 PI4KA PLAGL2 PMVK POLD4 PPP1R13L PSMC4 PTPRCAP PWP2 RAB20 RELB RHPN1-AS1 RNF144A RRAGC RUVBL1 SCAMP5 SEMA4D
SLC25A12 SNAPC1 SOHLH2 SPECC1L STAG3L1 STN1 SUOX TAOK1 TMEM160 TMEM39B TNS3 TRIM21 TRIM9 TSPYL2 TXNDC15 UGGT1 VRK1 WDR5B WFDC2 ZBTB48 ZNF250 ZNF268 ZNF692
